# EPAS1 KD HUMAN GSE54360 CREEDSID GENE 2882 UP

Organism: Homo sapiens
Source: ChEA3 benchmark signatures
Content: genes that go up after a single transcription factor is knocked out, knocked down or overexpressed (GEO study)

Genes (301):
DIO1 CES2 TMA7 DAAM1 GNPAT ADH6 SNORD116-21 SNORD1A PKD1P1 UGT2A3 BHMT SLC6A14 PMS2P6 IFT74 SEPTIN14P20 SNORD47 SNORD116-26 SPATA6 DSTN ACAD11 MRPL30 SCGN CCDC66 SVBP PPP1R1C
H1-5 TMEM144 DEPDC1 HOMEZ SNORD116-11 SATB2 RARRES2 STXBP1 SNORD116-29 NPNT SLC44A5 TRIM74 CD74 SNORD75 ITGA6 COMMD6 PMS2P2 HSBP1 ZNG1E LIPC EML6 SPHAR GCSH FGB ZNF845
SNORD54 ATF7IP BEX1 CCDC170 PON3 CHMP2B RWDD2B GTPBP10 CYP7A1 ANKRD18A CUBN PDE6D CD36 IGBP1P1 DPP4 DGKK OLFML3 MUC15 RBBP9 STMN3 KLB SHMT1 MLLT3 SLC5A9 HSD17B12
ZNF326 FGG FAM86C1P TSLIG1 SERPINB1 HMMR NADK2 PHOSPHO2 ABAT LZIC ZSCAN16 LRRC37A SAT2 ZNF675 TMT1A ABCB1 SNORD116-13 MRAS RNASE2 GTF2H3 TMED6 SNORD22 KLHL27 CCDC18 RPEL1
CARMIL1 PPIL4 ANXA3 SNORD29 SRD5A3 RHOBTB1 CEP70 PPM1L SLC16A10 STIL PIK3R3 SNORD116-9 STEAP2 DGAT2 FRK PLEKHH2 SMIM24 H2BC3 SLC30A1 REEP6 PITHD1 SLC17A2 LDLRAD1 AADAT CDO1
ZNF417 STEAP1 SPART ELOVL7 H2AC14 NSRP1 ODAM SPTSSB ENPP2 SLCO4C1 RNU2-1 NBPF15 SNORD116-22 SPDYE8 MORN2 ZFP1 PRKACB POLB CROT FUNDC2 TSPAN7 TCEA3 SLC22A3 PPT1 GPD1
ARHGAP10 GALNT13 ANKRD13C-DT SHC3 SNORD116-25 ARL17B DSC2 SNORD116-8 PALMD UPK3BL1 TTC6 SNORD116-23 PAIP1 GSTA1 SNORD42A OCLN ATF7IP2 MTTP HSP90AB1 ADGRG1 AKR7A3 CLMN AASS NPIPB9 LRRC37A4P
IQCK MPLKIP AKR1D1 TBC1D5 VIPAS39 UTP4 UBXN2B FBXO4 SPATA17 H2AC15 ACOT13 LRRCC1 CRYGS FBXL21P SNX14 ZNF253 SELENBP1 RNFT1 ACSM2A GTF2A2 SNORD116-28 ANKRD50 SMAGP UPRT COG4
CEP126 PWAR6 SNORD13P3 KIF20B RAP1A H4C14 SNORD116-6 SNORA41 ENSA SNORD116-2 ANP32E LYRM1 SLC30A10 PDCD4 DNAJC8 SLC25A4 SERPINA4 SULT1C2 RAB23 SOBP SKIL SSC4D SNX1 KITLG SKAP2
SNORD27 ZNF721 FAM184A JPX GCA SNORD44 CBX5 SNORD116-4 NUPR1 CKMT1A BTF3L4 EIF1AX HOOK1 DDX19B SNX2 SLC35D1 YAE1 H4C4 ARHGAP26 ZNF738 ANAPC1P1 ATP2B4 AP3S1 GPX7 RIDA
LINC00467 TUT4 C6 H2BC7 ELP1 UTP11 E2F5 F11 PROM1 CCDC59 PHACTR4 RELN KPNA3 RIOX2 ZNF431 TACC1 OXCT1 MPV17L NT5DC1 HPX GIPC2 ZNF362 KIF18A LYPLA2P2 RAVER2
ZNF737 SNORD115-43 TFDP2 ATP10D ANKRD20A2P ERP27 ST13P5 RPS14P3 SNORD45B ZMYM1 MARCHF3 ADH4 LMLN ZNF252P ACADM COPS2 SNORD78 PBX3 PARP9 ETNK2 GBP3 LAMTOR3 SNORD50B FAHD1 SLFN5
H3C10
